Organism: Homo sapiens
Source: Enrichr library RNAseq Automatic GEO Signatures Human
Set type: genes differentially expressed between conditions of a GEO RNA-seq study

Up-regulated or higher (250):
FAM161B, CAMK1D, GET4, FAM86HP, BAG3, SLC16A2, MMP16, METRNL, HSPA1A, ARHGEF37, SLC9A3, CAPZB, NRBP1, CYP4B1, SLC9A1, NPNT, ZNF467, PSD4, SYNGAP1, EFNA1, NCOA1, ATP2A3, MARCKSL1, SIDT2, ZNF704,
IL1R1, SALL4, ZNF217, DBNDD1, BMP4, CIC, ARHGAP8, TM4SF1, OBSL1, DRAM1, MYH9, UPK2, TACSTD2, TRIM24, RHBDF1, RNF213, PLXNB1, BIK, FBP1, EGLN3, DDR1, CBX6, ARNT2, DAG1, BMP7,
ANKRD9, CEMIP, CORO2A, NBEA, BCAS3, PIK3R2, FOXP4, LRBA, CLDN4, ST6GALNAC6, MUC3A, SH3BGRL, TP53INP1, FUT8, CTC-432M15.3, PMP22, MACC1, ZDHHC7, AIF1L, GRN, EFEMP1, RHOC, EPPK1, JUNB, SH3BP4,
ACHE, KYNU, CLN3, SLC24A3, PLBD1, HILPDA, MGAT4A, RHOB, UBP1, MIMS2, PMEPA1, HDAC7, PLA2R1, RAP1GAP, MXD4, PACS1, TLE2, LDOC1, S1PR3, KLHDC3, ATP9A, SEMA4C, PCSK6, DSTN, L1CAM,
CERS2, ZFP36L2, MISP, BAK1, LDLRAD4, SPINT1, GRB14, HELZ2, SOCS3, BACE1, CYB5R1, CTNND2, SLIT1, SH3YL1, CCNG2, H1-2, APOBEC3A, CACNA1H, ACAA2, CDK6, GRAMD1A, VMP1, TMPRSS2, NPTXR, PRRT3,
CSRP1, PLPP2, CDH3, MYO1B, PALLD, ITGB6, BCL9L, TRAM2, ADCY5, PIK3IP1, PLEKHB1, ORMDL3, GRHL3, BCAR1, RAB26, LRP10, LIFR, EFR3B, PCDHAC2, ABCC5, PLK2, HID1, TAX1BP3, ELF3, ANXA2,
CD24, ID3, CALCOCO1, YPEL5, BICDL2, MANBA, PINK1, BCAS1, GTF2IP4, CAMK2N1, MATN2, SPR, TM7SF2, BCAM, NHSL3, ENO1, CACNG4, CLU, NOTCH3, PAWR, PCDHAC1, LFNG, ATP6V0E1, CDYL2, LTBP3,
PLEC, IRF6, HSPA1B, KCNJ3, GPRC5C, ARRDC1, VPS54, JUP, TRERF1, CHRD, CHKA, SYCP2, CLEC3A, CSTB, TMEM59, DHCR24, THEM6, ALDH6A1, LIPH, LGALS8, ALDH4A1, KRT80, CAPN13, CTSA, GPR137,
CTSF, TMEM132A, TNFRSF12A, QSOX1, REEP5, SLC12A2, TACC1, BCL2L1, KRT19, CDKL5, GSTM4, CACNB3, C1orf115, WWOX, EIF5, MBOAT7, SUMF1, CPLANE1, PLPPR2, KIAA0513, ARL4D, SYTL2, WASHC2A, IGDCC3, MAGED2,
GRM4, ERBB2, RGL2, ACAD11, YPEL3, S100A16, TOM1L2, NEDD4L, ADCY6, PNRC1, CHMP1A, RAB5B, GSTM3, TENM4, ACKR3, MIDN, SCN1B, PTOV1, EPOR, UBXN6, SLC35C1, DYRK1B, RILPL2, YPEL2, SELENBP1

Down-regulated or lower (250):
UBE2S KIF20A MTHFD2 TSKU EIF4EBP1 SIAH2 PTP4A1 MCM7 H1-0 SLC3A2 RAD21 VAV3 CARS1 PBK NCAPD2 CDC20 RACGAP1 TUBB EPRS1 RUMY4 XPOT RCCD1 SYNPO2 PDZK1 TROAP
TFF1 NCAPG2 H3-3B ZFAND1 DDB2 PRC1 RSL24D1 NUSAP1 SARS1 CCT5 TOP2A DSCAM CIT IGF1R RAN GPSM2 FOXM1 NEMP1 TSEN15 STIL CENPU ABCA12 STC2 RBM24 MED13L
NUPR1 SPDL1 NEK2 DARS2 GGCT TAF15 TPBG ENDOD1 RP11-295K3.1 ANP32E CEBPB RCC2 ARHGAP11A DKC1 YARS1 ADM2 DDX21 FANCI IGFBP4 KIF4A PCK2 MAD2L1 PYCR1 HMMR ECT2
SLC7A11 CDK1 MYC CLGN INCENP CDCA3 GGH LONP1 AURKA PLK1 HMGB1 CDCA5 SLC7A5 AMIGO2 TTF2 TPX2 SYTL5 PHGDH ATAD2 BRIP1 BUB1B DEPDC1 KIAA0040 SLC39A6 ANLN
DHRS2 RUVBL1 EIF1 KIF22 CDC25B YBX1 DNAJC10 NDC80 HSPD1 TMEM64 GARS1 PSRC1 SSR3 ALDH1L2 SMC4 KNSTRN CKS2 ALDH3B2 SLC6A9 ZNF703 PKMYT1 CAPN2 VEGFA IARS1 CDT1
SLC7A1 CCNA2 TARS1 CELSR2 CCNB1 EIF2S2 CKAP5 FANCD2 CKS1B KIF15 NARS1 CA12 PSPH UBE2C HSPA13 NSD2 FN1 DUT PPM1K GREB1 TRIB3 CDV3 TICRR STMN1 PTTG1
PKIB RBBP8 PPM1E NRIP1 CDCA8 BUB1 HMGB2 GPT2 SLC31A1 THSD4 BCL2 KIF11 SPAG5 RAB31 HSPA9 KPNA2 MKI67 CEBPG LARS1 TUBA1B DBF4 IQGAP3 MYB GRIK3 ASNS
SULF1 RFC3 NCAPG ELOVL2 CLIC4 SNX24 C6orf141 HYOU1 RRM2 CBS NCAPH KIF23 MTHFD1L TPD52L1 ASS1 HNRNPH3 GTPBP2 PGR H2AZ1 C1orf226 CAP2 SMC3 SERPINA5 KIF14 SLC1A5
WARS1 GFRA1 EEIG2 MGP H1-10 HNRNPR SERPINA3 MARS1 MYOF TYMS SHMT2 TACC3 ILF2 TCEA1 NLN ESPL1 CENPF A4GALT RUMY2 E2F6 PAICS CENPE KIF2C PDIA4 GNB4
AURKB UBE2T NME1 BIRC5 KIFC1 PRR11 AREG DEPDC1B NUF2 ELOVL5 SLC4A10 CTSD CMSS1 COL12A1 H2AX SLC1A4 CHEK2 RCN1 HSP90B1 LMNB1 TMPO NPY1R AARS1 SHCBP1 DLGAP5

Gene list: Estrogen-Receptor Mdm2 Inhibition Cdk4 GSE140758 1
Study: GSE140758
